Terra Antagonizes Atrx Telomeres GSE79180 1
Mus musculus, Enrichr library RNAseq Automatic GEO Signatures Mouse

Study: GSE79180
Set type: genes differentially expressed between conditions of a GEO RNA-seq study

Up-regulated or higher (250):
Ero1b, Dmc1, Map3k5, Dcaf6, Lmod1, RP23-9C19.1, Itpr3, Ate1, Susd2, Map3k4, Capn10, Tmem121, Cfap99, Cnot2, Dpy19l1, Nf1, Dlst, Exoc6b, Atp5f1e, Epb41, Anks1, Dctn1, Gcn1, Arv1, Macroh2a3,
Crim1, Scyl3, Ap1g1, Zfp148, Nfix, Sft2d1, Gm4332, Cep290, Vps8, Rnf166, Dhx40, Shq1, Cplane1, Parp4, Tbc1d5, Nhej1, Prkacb, Insig2, Tlr2, Septin10, Fmnl2, Vkorc1l1, Gli3, Gm8116, Ust,
Arel1, Pramel3d, Tmem128, Rab36, Fam81a, Tspan2, Cds1, Cmip, Pde8a, Bbs9, Gsr, Insr, Arid2, Elapor1, Ppp2r2c, Wdr90, Sh3bp4, Nipbl, Extl3, Mdm4, Pik3r2, Ndufs4, Zc3h11a, Coq4, Fh1,
Gm2128, Oxct1, Mms22l, Ccdc85a, Ap2b1, Cachd1, Auts2, 9430038I01Rik, Ulk4, Bbx, Robo1, Arhgap28, Mllt3, Arhgap10, Homer1, Diaph3, Traf3, Garem1, Diaph2, Polr3b, Nbas, Tnfaip8, 1700025G04Rik, Fnip2, Ferry3,
Tdp1, Nr5a2, Chlsn, Zfp644, Mrps9, Ryk, Rsbn1l, Lypla1, Trio, Spag1, Atp5f1c, H4c12, Abtb3, Slc23a2, Mfsd1, Rtcb, Uggt1, Supt3, Scaf8, GM10718, Usp48, Prkar1a, Hip1, Nedd4l, Acad8,
Pard3, E2f4, Gdi1, B3galnt2, Ttf2, Etl4, Zfp407, Prps1, Bicc1, Rfx3, Dut, Ppp2r5e, Hacd3, Slc39a11, Tnks2, Ptprg, Cdkal1, Tbc1d16, Krabd3, Pex7, Rnf149, Arhgap11a, Alg9, Fer, Arhgap35,
Mxi1, Stard3nl, Mindy4, Rpl15-ps3, Ccdc107, Sorbs1, Ankrd6, Rap2a, Hibadh, Phtf2, Stau2, Yju2, Zfp704, Inpp5a, Rps2-ps13, Btbd9, Gnaq, Eif2ak3, Atp7b, Eef1akmt2, Drosha, Usp40, Rps6ka5, Tnks, Hsf2bp,
Ppp2r5c, Tbc1d9, Ubr5, Dgkd, Elp2, Lemd1, Nek8, Tmem47, Tcf20, Arf5, Atp6v0a2, Parg, Afg3l1, Add3, Igf1r, Mgmt, Orc2, Pard6g, Secisbp2l, Stox2, Herc2, Zfyve9, Prps1l3, Nhsl1, Zranb3,
Kidins220, Eprs1, Cnot6, Plce1, Trpc4ap, Med13l, Ano9, Ccdc136, Acvr1, Flnb, Tfdp2, Ctnnbl1, Plekha3, Fut9, Gm12070, Fto, Sh3rf1, Gnb1l, Klhl29, Vps13c, Timmdc1, Pcnx1, Epas1, Zmynd11, Gm3788,
Klf7, Gm13123, Ctdspl, Il17rd, Xxylt1, Disp1, Rptor, Lpin2, Metrn, Aar2, St8sia1, Fkbp9, Polg, Lifr, Pcid2, Mgrn1, Eefsec, Ptgfrn, Gm14117, Golgb1, Tanc2, Map3k9, Numb, Stt3b, Plcl2

Down-regulated or lower (250):
Neo1, Psme2b, Plekha5, Qtrt1, Foxn2, Iqgap1, Acox1, Gm14176, Pdyn, Dact2, Prkar2b, Rab3ip, Hspa1b, Shc4, Nfat5, Kcnj9, Ptpn3, Cxxc5, Myc, Mdfi, Mark3, Map4k4, Bcor, Gm44126, AI846148,
Grm6, Clcn2, Porcn, Ntn1, Exoc3l, Ppp4r1, Sdha, Nploc4, Evx1, Gm10705, Agrn, Rarg, Zfpm2, AU040320, Pola1, Myo10, Runx1t1, Palmd, Mavs, Pdzd2, Fnip1, Etv5, Sh3bgrl2, Prkch, Cacnb2,
Cd37, Mecp2, Gad1, Gm15583, Xpo4, Gm14445, Esam, Ipo4, Cdx2, Gm17230, Ptcd3, Txndc5, Bcl2l13, Tmx3, Trim30b, Laptm5, Htr2a, Ube2g1, Vps13b, Hnrnpab, Zfp457, Sema5a, Lima1, Dppa2, Spry2,
Gm16103, Atf3, Ddx6, Dnm1l, Lmo4, Zfhx4, Hadhb, Clock, Fjx1, Ap2a2, Map7d3, Shroom4, Nfib, Prep, Eomes, Prrx1, Tmem63b, Wdr76, Adipoq, Pik3cd, Gm10335, Champ1, Erbb3, Tfe3, Nr4a3,
Kctd10, Rfx4, Dio2, Pigt, Niban1, Etv4, Chst11, Gm12397, Celf1, Rbm20, Ccdc88a, Wwtr1, Cgnl1, Itgb1, Actn4, Polr1f, Hdac1-ps, Foxo3, Rhoj, Git2, Ms4a6c, Mprip, Atad1, Foxp4, Mars1,
Stat4, Araf, Myrf, Rsbn1, Rad17, Rhof, Babam2, Pde7b, Nudcd3, Il6, Pou4f2, Zbtb2, Npy, Net1, Sh3gl2, Ccdc3, Nav3, Cd68, Igfbp5, Herpud1, Pcdh8, Fam222a, Greb1, Gm13827, Fam53b,
Zfp652, Adgrl2, Kif26b, Pitpna, Clasp2, Rictor, Plekhh1, Gm5466, Esrrb, Zfp36l1, Kdm2b, Nbea, Rigi, Smarca4, Elf4, Qtrt2, Eif4e, Rps2-ps6, Epb41l3, Asxl2, Ccdc116, Nr4a2, Fosb, Synj2bp, Cdc42ep4,
Pcm1, Peg10, Nup93, Gpkow, Fgf15, Uxs1, Tfcp2, Nr0b1, Gatb, Dgkz, Adss1, Apobec2, Pxk, Ppard, Gab2, Nmt1, Cc2d1a, Hdac1, Tm9sf4, Sall3, B4galnt3, Zbbx, Kmt2e, Zfp317, Bag3,
Tle1, Ptgs1, Stc2, Apbb2, Taf9-ps, Parn, Actr1b, Nr4a1, Efna5, Utf1, Picalm, Zfp428, Sms, Srgap3, Faf1, H1f0, Gm45062, Slc29a1, Spred1, Abcb10, Hoxa5, Orai1, Ciart, Spry4, Tle3,
Eif4enif1, Ina, Brpf1, Capn3, Srgap2, Hoxa11, Chac1, Daglb, Tiparp, Cd2ap, Otx2, Gm3470, Sall4, Arhgef26, Etnk2, Prkar2a, Adamts1, Topbp1, Hoxa9, Zfp106, Slc7a7, Ptpn12, Gm9821, Wdr47, Sugp2
